Perturbed factor: XRCC5 (DataSet_04_023)
Species: Homo sapiens
Database: KnockTF
Method: differential expression after knockdown or knockout of a transcription factor or cofactor; direction is not given

Most changed genes, in the source's order (500):
ZNF827 PKD1L2 SLC6A4 PSD3 KIF25 SSPOP PAQR5 DYDC2 LRRC25 MT1H TMEM125 COL20A1 FADS6 FZD3 OR2T12 FAIM2 RPPH1 ACVRL1 MUC4 CPZ GRHL3 MT1G KCTD19 ALOX12 CYP2E1
ELF3 PRDM16 MYO15A CELP MAP3K15 A2M ERMN TMPRSS15 CD300A DSC3 CSF3R ACSM1 SLFN11 PIWIL2 CCDC144BP MATN2 ANKRD33 LRAT SPDYA RASGRF2 RAB15 HBB SLC4A8 AQP9 PRSS8
ACP5 COL4A6 SIGLEC10 VGF SYPL2 CARMIL3 RASGRF1 SLC9A7 FHIP1A MAGEB6 DCST2 KLF7 DUOX1 NIBAN3 PCBP3 SLC25A48 PYROXD2 MOGAT3 PRTG EMX1 FMO4 TNFRSF9 TNFRSF14 ABCC9 STYK1
LMAN1L ANKRD30A STK32A LDB2 MT1X C9orf153 MS4A6A SIGLEC6 ESPNL C1S SULT1C4 SLC5A11 SYNPO SYCE1L CRIP3 MMP25 TG STK32B NRN1L PADI4 ZDBF2 ZNF541 SH3BP4 FGF7P6 MAJIN
CNTNAP2 MCC AZU1 FER1L4 CDH26 CRIP2 CYP19A1 KCNA6 SH3RF2 RNASE10 PRRT2 ARHGEF5 PLEKHA6 LOC100379224 ECHDC2 BCL6 RSAD2 RUNX3 P2RY4 CDHR4 GHRL MYO1H AMY2B BOLL STBD1
NRCAM TMEM163 ITGAM LGI4 MAP3K13 CAMK2N2 RTKN2 EYS RNASE1 SLC6A13 ABCA9 MMP23B CACNA2D4 NPHS1 PCSK1N ATG16L2 SLC41A2 L1CAM PRDM11 ADAM28 CSTA DAB2IP MGC16275 ZNF286B TMEM59L
HSPA12A COL9A3 IFIT3 C2 PRR9 KCNE1 DOC2A UBA7 AMT LRRC2 DNAAF8 NPAS2 AQP11 RTN4RL1 FCGR2B IFIT1 DMKN HTRA3 MAGIX PARP10 PLPP3 SATB1 FAM3B STRC MYO1F
NEDD9 PDE6B ZC3H11D RSPH10B2 FAM81B TPPP3 COL7A1 NTN5 ITGA10 CD24 NKPD1 SCARNA2 TAPBPL TPST1 SPON2 CCL2 DGKG RYR2 TTC23L MS4A2 NXF3 STC1 PATL2 MSH4 CCNP
ALDH8A1 SERPINB8 EVPL ABCG4 KLHL25 SIRPB2 COL6A6 CFHR1 GPR179 UBE2L6 TSPAN32 LIN28A FAM78B FGL1 SCN5A GCKR MYH15 CFB DUOX2 CRYM LSP1 SP140 DNAH7 IL13RA2 GAL3ST2
ALOX5 RAPGEF4 COX6B2 BMP6 LRRC36 NR3C2 GRIN1 CD74 SNORA22 SCN4A TANC1 MYO1G SLC7A7 CLEC18A RNASE6 LMTK1 TSC22D3 RSPH6A AHNAK2 ABCB1 CYP4F2 COL4A2 PCDHB3 IGF2 OVOL1
RASL10B LGALS3BP DHX58 CD79A NOXA1 DNAJC28 AFP TNFSF10 CD84 PRTN3 TRANK1 SLFN13 PURG SP5 GDPD2 REPS2 CES1 SFXN3 FGFR1 EPB41L4A ALS2CL KLHDC7B CD79B MYLK ADCY10
ZNF214 KCNK2 ZNF516 DLGAP3 NTS WDR64 CES4A PNPLA1 CLDN23 HCST TTYH2 RASGRP4 RRAD TICAM2 PNCK HDC INSRR THBS4 IL2RB CD72 GDF2 TRIM22 FEV NRP1 TUBA3E
BHLHA15 ERAP2 SFRP5 KLK8 TIPE2 COL11A2 FABP6 ACP3 SEMA3D RASSF6 NXN DMGDH ZNF362 TFAP2E CEACAM19 MEG3 CDK14 TFAP2A SYT1 CNTNAP3 DOCK10 TRDN MUC20 CT45A1 C19orf38
C3 HSD17B7P2 TULP2 FERMT2 KCNQ1OT1 CLDN9 REEP1 DGCR5 ULK4 C12orf75 FLJ44511 ARSD TNFSF13B DNAI7 FREM1 LRRN3 ELAVL3 LGMN AKAP12 LAT2 MCUB IL17B CAMK2A PRR5L H1-7
IFIT2 PLEKHG5 CFAP161 NHLRC4 PLXNA2 ZFHX2 HSPB6 FLT1 ST14 MAP4K1 MS4A3 ENG TMEM200B DPEP2 KCNMA1 FOXP3 LARGE1 CXCL16 MFNG FAM178B FPGT-TNNI3K ACTL8 CLEC18C INHA UNC5B
DBIL5P PALS2 ARHGAP44 PLEKHG6 IL32 SDK2 ABCB11 CATSPERG PRUNE2 GUCY1B2 THAP10 KLK14 MYH11 ADAM21 LRIG1 DIAPH2 NCAM1 ANKFN1 HKDC1 HYDIN WDR72 ENC1 TDRD12 ZBTB20 CHST15
OR2C3 OCLN TMEM207 RPLP0P2 FOXD1 PCDHGA10 DACH1 H4C2 DGCR6 FPR3 ZNF331 CLCNKB AKAP5 APOL3 TNFRSF6B TRPV6 MDGA1 LRRTM1 GLOD5 RELB NANOS1 DNAJA4 TTLL1 COL1A2 ALDH3B1
HERC6 EPHA2 ADAMTS10 DNAH12 BCAM DOCK8-AS1 KDM4C NPC1L1 A2ML1 BTN3A1 LDHD SLC4A11 SCNN1A SLC22A15 TMEM160 FAM186B LCN15 AQP1 ZNF878 ZNF425 CCL26 ARHGEF40 CAPN11 LOC401242 SNORA71C
SCARF2 ITGB7 PTCH2 RNF183 SLCO3A1 SPOCD1 RAB3A TMEM150B ASB12 SYS1-DBNDD2 DNAJB2 GDAP1 DNAH1 RCAN3 TSKS NAALADL1 PDZK1IP1 PTGDS SBDSP1 NAALAD2 SEPTIN4 TBC1D30 OSCP1 TWIST1 CCNJL
OR13A1 YPEL3 ESPN SH2D1B ZNF596 PLLP TP53INP1 FMNL2 ACOT11 HEPACAM2 REN KCND1 FBXO15 CCNB3 PIPSL C2CD4C OR6A2 MYT1 LEFTY1 TCN1 VSIR CLUL1 ENO2 FIBCD1 GJC1
